# CPC006 SNGM 6H-chaetocin-0.08

Organism: Homo sapiens
Source: Enrichr library LINCS L1000 Chem Pert
Set type: genes differentially expressed after treatment with a drug or compound
Resource: https://clue.io/

Up-regulated or higher (130):
AAGAB, ACAT2, ADARB1, AGO2, AGRN, AKR1C1, ALDOA, ALG12, ANK1, ANKRD27, ANKRD49, APMAP, APPBP2, ATG4B, ATP2C1, ATP5PO, ATP6V1C1, BACE1, BBLN, BCKDHB, BCL6, BSPRY, CDC16, CDC45, CDK10,
CDK17, CEP104, CEP57, CHRD, CLCN7, CLPP, CMAHP, CMAS, CNOT3, CNOT8, COG5, COL4A3, COPS7B, COPS8, COPZ1, CREM, CSHL1, DHFR, DICER1, DKFZP434A062, DOCK6, DRD3, DSTNP2, DVL1, DYRK1B,
DZIP1, ECEL1, ECM1, EDA, EDN1, EHD3, EIF2B3, EMILIN1, EPB41L1, EPS8, FABP5, FAM107A, FN1, FXYD5, GAR1, GFI1B, GLIPR1, GOLGB1, GPR85, GSTM1, HDGFL3, HSP90B1, HSPH1, HUNK, HUS1,
IFI44L, IGF1R, IGFBP1, IL27RA, INF2, IPO7, ITGA2B, ITGB3, ITGB4, ITGB5, KDM5A, KIF2A, KRIT1, LAP3, LILRB3, MIS18A, MTA2, NPBWR2, NPY4R, NR0B1, NR0B2, NR2F6, NR3C1, NREP, NTRK2,
PBX1, PHC1, PHGDH, PMEPA1, PMP22, PMPCA, PNLIPRP2, PPAN, PRAME, PTK2B, PTMA, PXDC1, RARB, RMC1, SMC1A, ST3GAL6, TBC1D1, TBC1D31, TGFB2, VAMP2, XK, ZNF443, ZNF512B, ZNF586, ZSCAN18,
ZSCAN2, ZSCAN5A, ZSWIM1, ZWILCH, ZWINT

Down-regulated or lower (147):
- ABCD3 (ATP binding cassette subfamily D member 3)
- ACTL6B (actin like 6B)
- ADPRH (ADP-ribosylarginine hydrolase)
- AICDA (activation induced cytidine deaminase)
- ALDH3B1 (aldehyde dehydrogenase 3 family member B1)
- ALDH7A1 (aldehyde dehydrogenase 7 family member A1)
- ALG6 (ALG6 alpha-1,3-glucosyltransferase)
- AOX1 (aldehyde oxidase 1)
- AP3S2 (adaptor related protein complex 3 subunit sigma 2)
- ARHGAP33 (Rho GTPase activating protein 33)
- ASGR2 (asialoglycoprotein receptor 2)
- BAIAP3 (BAI1 associated protein 3)
- BCAR3 (BCAR3 adaptor protein, NSP family member)
- BLMH (bleomycin hydrolase)
- BRF2 (BRF2 general transcription factor IIIB subunit)
- CACNG4 (calcium voltage-gated channel auxiliary subunit gamma 4)
- CACNG5 (calcium voltage-gated channel auxiliary subunit gamma 5)
- CALCB (calcitonin related polypeptide beta)
- CALM1 (calmodulin 1)
- CAPN9 (calpain 9)
- CAST (calpastatin)
- CAV1 (caveolin 1)
- CBX8 (chromobox 8)
- CCDC33 (coiled-coil domain containing 33)
- CCDC40 (coiled-coil domain 40 molecular ruler complex subunit)
- CCR9 (C-C motif chemokine receptor 9)
- CD28 (CD28 molecule)
- CD3E (CD3 epsilon subunit of T-cell receptor complex)
- CDC14B (cell division cycle 14B)
- CDC25B (cell division cycle 25B)
- CDC27 (cell division cycle 27)
- CDC42 (cell division cycle 42)
- CDK5 (cyclin dependent kinase 5)
- CDK5R1 (cyclin dependent kinase 5 regulatory subunit 1)
- CEP131 (centrosomal protein 131)
- CEP68 (centrosomal protein 68)
- CEP72 (centrosomal protein 72)
- CEP83 (centrosomal protein 83)
- CGA (glycoprotein hormones, alpha polypeptide)
- CHCHD7 (coiled-coil-helix-coiled-coil-helix domain containing 7)
- CHM (CHM Rab escort protein)
- CHRNG (cholinergic receptor nicotinic gamma subunit)
- CLU (clusterin)
- CNPY2 (canopy FGF signaling regulator 2)
- COL10A1 (collagen type X alpha 1 chain)
- COQ2 (coenzyme Q2, polyprenyltransferase)
- CSGALNACT2 (chondroitin sulfate N-acetylgalactosaminyltransferase 2)
- CTBP2 (C-terminal binding protein 2)
- CTNNA1 (catenin alpha 1)
- CTSE (cathepsin E)
- CTSH (cathepsin H)
- CUL4B (cullin 4B)
- CYB5R2 (cytochrome b5 reductase 2)
- CYP4F11 (cytochrome P450 family 4 subfamily F member 11)
- DAG1 (dystroglycan 1)
- DCAF7 (DDB1 and CUL4 associated factor 7)
- DDB2 (damage specific DNA binding protein 2)
- DHRS2 (dehydrogenase/reductase 2)
- DLGAP1 (DLG associated protein 1)
- DOK4 (docking protein 4)
- DOP1A (DOP1 leucine zipper like protein A)
- DPT (dermatopontin)
- DRD1 (dopamine receptor D1)
- EHBP1 (EH domain binding protein 1)
- ELAVL1 (ELAV like RNA binding protein 1)
- ENSA (endosulfine alpha)
- EPHX2 (epoxide hydrolase 2)
- ERVMER34-1 (endogenous retrovirus group MER34 member 1, envelope)
- ETF1 (eukaryotic translation termination factor 1)
- EVL (Enah/Vasp-like)
- FAIM (Fas apoptotic inhibitory molecule)
- FAT1 (FAT atypical cadherin 1)
- FBXL6 (F-box and leucine rich repeat protein 6)
- FLOT1 (flotillin 1)
- FMO2 (flavin containing dimethylaniline monoxygenase 2)
- FOSL1 (FOS like 1, AP-1 transcription factor subunit)
- GATA1 (GATA binding protein 1)
- GET1 (guided entry of tail-anchored proteins factor 1)
- GFPT1 (glutamine--fructose-6-phosphate transaminase 1)
- GNAT1 (G protein subunit alpha transducin 1)
- GNPAT (glyceronephosphate O-acyltransferase)
- GOLGA1 (golgin A1)
- GPR65 (G protein-coupled receptor 65)
- GRIN1 (glutamate ionotropic receptor NMDA type subunit 1)
- GTF3C5 (general transcription factor IIIC subunit 5)
- HBB (hemoglobin subunit beta)
- HEBP1 (heme binding protein 1)
- HEG1 (heart development protein with EGF like domains 1)
- HLA-DMA (major histocompatibility complex, class II, DM alpha)
- HLA-DQB1 (major histocompatibility complex, class II, DQ beta 1)
- HLF (HLF transcription factor, PAR bZIP family member)
- HLTF (helicase like transcription factor)
- HPCAL1 (hippocalcin like 1)
- HTR2C (5-hydroxytryptamine receptor 2C)
- HTR3A (5-hydroxytryptamine receptor 3A)
- IER3 (immediate early response 3)
- IGF2R (insulin like growth factor 2 receptor)
- JADE2 (jade family PHD finger 2)
- JPT2 (Jupiter microtubule associated homolog 2)
- KLRC3 (killer cell lectin like receptor C3)
- KRT31 (keratin 31)
- KRT84 (keratin 84)
- LARP1 (La ribonucleoprotein 1, translational regulator)
- LINC00574 (long independently transcribed non-coding RNA 574)
- LINC01565 (long independently transcribed non-coding RNA 1565)
- MBOAT7 (membrane bound acylglycerophosphatidylinositol O-acyltransferase MBOAT7)
- MIA2 (MIA SH3 domain ER export factor 2)
- NCK2 (NCK adaptor protein 2)
- NIT1 (nitrilase 1)
- NTRK2 (neurotrophic receptor tyrosine kinase 2)
- OR10J1 (olfactory receptor family 10 subfamily J member 1)
- OXA1L (OXA1L mitochondrial inner membrane insertase)
- PDE4DIP (phosphodiesterase 4D interacting protein)
- PEX1 (peroxisomal biogenesis factor 1)
- PGRMC1 (progesterone receptor membrane component 1)
- PKP3 (plakophilin 3)
- PLEKHH3 (pleckstrin homology, MyTH4 and FERM domain containing H3)
- PPFIBP2 (PPFIB scaffold protein 2)
- PPIA (peptidylprolyl isomerase A)
- PPP1CC (protein phosphatase 1 catalytic subunit gamma)
- PTPRK (protein tyrosine phosphatase receptor type K)
- RBM12B (RNA binding motif protein 12B)
- RBM48 (RNA binding motif protein 48)
- RUVBL1 (RuvB like AAA ATPase 1)
- SEC61A2 (SEC61 translocon subunit alpha 2)
- SMNDC1 (survival motor neuron domain containing 1)
- SMYD3 (SET and MYND domain containing 3)
- SNTB2 (syntrophin beta 2)
- SNX13 (sorting nexin 13)
- SPAG7 (sperm associated antigen 7)
- ST7 (suppression of tumorigenicity 7)
- STAP2 (signal transducing adaptor family member 2)
- STAT3 (signal transducer and activator of transcription 3)
- TATDN2 (TatD DNase domain containing 2)
- TFAP2A (transcription factor AP-2 alpha)
- TRAM2 (translocation associated membrane protein 2)
- ZNF821 (zinc finger protein 821)
- ZNF83 (zinc finger protein 83)
- ZNF839 (zinc finger protein 839)
- ZNF93 (zinc finger protein 93)
- ZNHIT1 (zinc finger HIT-type containing 1)
- ZPBP (zona pellucida binding protein)
- ZRSR2 (zinc finger CCCH-type, RNA binding motif and serine/arginine rich 2)
- ZSCAN12 (zinc finger and SCAN domain containing 12)
- ZSCAN16 (zinc finger and SCAN domain containing 16)
- ZYX (zyxin)
- ZZEF1 (zinc finger ZZ-type and EF-hand domain containing 1)
